# Etoposide-188 mg/kg in Corn Oil-Rat-Kidney-1d

Organism: Rattus norvegicus
Source: Enrichr library DrugMatrix
Set type: genes differentially expressed in rat or human cells and tissues after a compound
Resource: https://ntp.niehs.nih.gov/drugmatrix/

Up-regulated or higher (327):
Aadat, Abcb10, Acaa2, Acadl, Acads, Acadvl, Acp5, Acsf3, Acss2, Acta2, Adi1, Agxt2, Ahcy, Ak4, Alb, Ammecr1l, Anp32a, Anp32e, Anpep, Apoa1, Apoc1, Arf5, Arhgap27, Arl2bp, Aspa,
Atp5f1c, Atp5f1d, Atp5pb, Atp6ap2, Atp6v0e2, Atp6v1h, Bckdk, Bri3, Bsg, Btf3, Bzw1, C1qb, C1qbp, C1qc, Calb1, Canx, Ccdc47, Ccn2, Ccng1, Ccni, Cd63, Cd74, Cdc50a, Cdkn1a, Cdo1,
Cfl1, Chchd4, Cipc, Cisd1, Cldn7, Clic4, Cltc, Cltrn, Cmbl, Coa5, Copb2, Cops4, Cops9, Cox10, Cox19, Creg1, Cryz, Csad, Csrp1, Cstb, Cth, Ctsd, Ctsh, Ctsl, Ctss,
Cubn, Cxcl10, Cxcl12, Cyb5a, Cycs, Dazap1, Dcn, Ddc, Degs1, Depp1, Dhtkd1, Dnaja2, Dnttip2, Dpp4, Dpp7, Dpyd, Dus1l, Echdc2, Echs1, Eci3, Egf, Egln1, Eif2s1, Eif4a1, Eif4g2,
Emc3, Epcam, Ephx2, Eps8, Ergic1, Espn, Ethe1, Etnk1, Ezr, Fabp1, Fah, Fam120a, Fam20c, Farsb, Fbh1, Fbl, Fkbp5, Fmo1, Folr1, Fth1, Fuca1, G3bp2, Gal, Galm, Gatm,
Gc, Gclm, Gdf15, Glul, Glyatl2, Gsta2, Gstp1, Gstt3, Haao, Hdac6, Herpud1, Hibadh, Higd2a, Hmgn1, Hnmt, Hnrnpa1, Hnrnpk, Hoga1, Hp, Hspa5, Iah1, Immt, Ip6k1, Ipmk, Irf7,
Irf9, Itgb1, Itm2c, Ivd, Kansl2, Kansl3, Kdelr1, Kl, Klf9, Pnp, Laptm4b, Lgals3bp, LOC103690178, LOC120101643, LOC302085, LOC690109, Lrpap1, Mapk6, Marchf6, Mat2b, Mdh2, Mettl3, Mfn2, Mgat4b, Mif,
Minpp1, Mknk1, Mmp9, Mpst, Mrfap1, Mrpl28, Mrps31, Mrps35, Mrps7, Msrb1, Mtch2, Myh9, Nap1l4, Nat8f3, Naxe, Ndel1, Ndfip1, Ndufa10l1, Ndufb11, Nherf1, Nipsnap1, Nit1, Nnt, Nr0b2, Nr1d2,
Nr1h4, Oas1k, Osgin1, Ovca2, Oxa1l, P4hb, Pah, Palm2akap2, Pawr, Pbld1, Pdk2, Pdlim5, Per1, Pgrmc1, Plcg1, Plekhb2, Pnpla2, Ppp1r1a, Ppp1r1b, Ppp2cb, Prc1, Prdx1, Prlr, Prom1, Psma1,
Psmd12, Psmd2, Pttg1ip, Purb, Pxmp4, Pyroxd2, Rab11b, Rab11fip5, Rab29, Rab6a, Rad23b, Rdh16, Rfwd3, RGD1561181, RGD1565889, Rhoa, Rin2, Rnf19a, Rnf5, Rpl6, Rps10, Rps15, Rraga, RT1-Da, RT1-DMb,
Rtl8a, Sccpdh, Sdf2l1, Secisbp2l, Selenop, Sephs1, Septin2, Serpina3c, Sertad1, Sfpq, Slc22a12, Slc22a18, Slc25a10, Slc25a3, Slc27a2, Slc2a5, Slc37a4, Slc38a2, Slc38a3, Slc49a4, Slc4a4, Slc6a8, Slc7a7, Slc7a9, Slco1a1,
Smad4, Smco4, Snw1, Snx5, Stat1, Stx7, Sub1, Suclg1, Sugp2, Sypl1, Tceal9, Tdrd7, Terf2ip, Tfrc, Thada, Timm17a, Tmbim6, Tmed10, Tmed2, Tmem14c, Tmem252, Tmem9b, Tns1, Tpt1, Trappc6a,
Tsc22d3, Tst, Tuba1b, Tubb4b, Txndc12, Txndc15, Txnip, Ube2b, Umod, Uqcrc2, Use1, Usf2, Uso1, Usp18, Usp2, Vps25, Vps29, Wbp2, Wdr12, Xylb, Zbtb7a, Zfp354a, Zfp36, Zfp524, Zfx,
Zfyve21, Zmat2

Down-regulated or lower (273):
Acaa1b, Acadm, Acat1, Acp2, Acy1, Adora3, Adtrp, Aifm1, Ak3, Akap4, Akr1a1, Akr7a3, Alas2, Ankrd10, Ankrd13c, Anxa1, Anxa5, Apcs, Atp5f1a, Atp5mc1, Atp5mc3, Atp5po, Atp6v1c1, Atp6v1f, Avpr2,
Banf1, Bkgd, Bmal1, Bnip3l, Btbd1, Calm3, Calml4, Ccl6, Cdhr5, Ces1e, Chmp5, Ciao2b, Clcn1, Cndp1, Cog3, Col18a1, Col4a5, Col6a1, Comt, Coprs, Cox7a2l, Cox7b, Crocc, Crtap, Cryab,
Ctnnal1, Cx3cl1, Cxxc5, Cyp2e1, Dao, Dapk1, Dcxr, Defb1, Dmac2, Dnpep, Dph3, Dusp2, Dusp7, Eef1b2, Eef2, Ehd1, Eif3h, Elovl1, Fahd1, Fahd2a, Fam111a, Fbln5, Fbp1, Fbxw5, Fh,
Fmc1, Fn3k, Furin, G0s2, G6pc1, Galnt11, Gbe1, Gchfr, Glcci1, Glmp, Glod5, Gpx3, Grhpr, Grpel1, Gsta3, H1f0, Hadh, Hand1, Hao2, Hmga2, Hnrnpm, Hrg, Hsbp1, Hsd11b2, Hsd17b1,
Hspe1, Id3, Idh3g, Igfbp3, Igfbp5, Inhbe, Isyna1, Kank1, Kcna2, Kgd4, Kiaa1191, Kifc1, Klc1, Lactb2, Lamp1, Ldha, Ldhal1, Lrp2, Ltap1, Ltbp4, Lyplal1, Maf, Maf1, Manba, Marcks,
Mcrip2, Mecom, Med1, Mgat3, Mgst1, Micos10, Mpc1, Mpp1, Mrpl16, Mrpl41, Mrpl53, Mrps23, Mrps25, Mrps33, Mrps5, Mtarc2, Mtus1, Mxd4, Ndrg1, Ndufa3, Ndufa5, Ndufb10, Ndufb5, Ndufb8, Ndufv2,
Nedd8, Nid2, Ninj1, Nlgn2, Nme2, Nomo1, Npc2, Nptxr, Nrep, Nsmaf, Oplah, Osbpl9, Pabir1, Pacc1, Park7, Pccb, Pdia3, Pebp1, Pecr, Pfdn5, Pgam1, Phb2, Plpp3, Pnrc1, Podxl,
Popdc2, Ppfibp1, Ppif, Prdx2, Prp2, Prph, Psma4, Psmc1, Psph, Ptgds, Pts, Rab5if, Rabl6, Raly, Ranbp1, Rbp1, Rere, Retsat, RGD1564906, RGD1565157, Rheb, Rilpl2, Rnasek, Rnaset2, Rnf130,
Rpl10, Rpl12, Rpl23, Rpl32, Rpl39, Rps11, Rps17, Rps19, Rps20, Rps6, Rps8, Rpsa, Scrn2, Sdcbp, Sdhb, Selenof, Septin4, Sert1, Sf3b2, Skap2, Slc16a1, Slc25a4, Slc25a52, Slc31a2, Slc44a4,
Slc6a18, Slco1a8, Smad5, Snx2, Sod1, Son, Sostdc1, Sparc, Spp1, Spp2, St3gal6, Sult1c2a, Tacr1, Tagln, Tagln2, Tardbp, Tbc1d10a, Tbca, Tff3, Tgm2, Tln1, Tm9sf2, Tmem150a, Tmem256, Tmem80,
Tmlhe, Tpcn1, Tprg1l, Tram1, Trim35, Tsc22d4, Tspan3, Txn1, U2surp-ps1, Uap1l1, Ubl3, Ubxn6, Uqcrh, Vapb, Vdac2, Washc3, Wdr83os, Wfdc2, Ybx1, Ybx3, Zeb1, Zfand6, Zfp36l1
